Gene set: CPC006 HEPG2 6H-geldanamycin-10.0
Species: Homo sapiens
Database: Enrichr library LINCS L1000 Chem Pert
Set type: genes differentially expressed after treatment with a drug or compound
Resource: https://clue.io/

Up-regulated or higher (52):
- DCTD (dCMP deaminase)
- JUN (Jun proto-oncogene, AP-1 transcription factor subunit)
- ANKRD12 (ankyrin repeat domain 12)
- RPA2 (replication protein A2)
- EPAS1 (endothelial PAS domain protein 1)
- PLSCR2 (phospholipid scramblase 2)
- ASAH1 (N-acylsphingosine amidohydrolase 1)
- RBM15B (RNA binding motif protein 15B)
- CPNE6 (copine 6)
- RETREG2 (reticulophagy regulator family member 2)
- GDI2 (GDP dissociation inhibitor 2)
- MVB12B (multivesicular body subunit 12B)
- CFH (complement factor H)
- FRS3 (fibroblast growth factor receptor substrate 3)
- CASKIN2 (CASK interacting protein 2)
- HNRNPH2 (heterogeneous nuclear ribonucleoprotein H2)
- C5 (complement C5)
- MAPKAPK5-AS1 (MAPKAPK5 antisense RNA 1)
- CENPN (centromere protein N)
- CHD5 (chromodomain helicase DNA binding protein 5)
- CCL25 (C-C motif chemokine ligand 25)
- AAK1 (AP2 associated kinase 1)
- BUB1 (BUB1 mitotic checkpoint serine/threonine kinase)
- CNTN1 (contactin 1)
- ERLIN1 (ER lipid raft associated 1)
- ADH5 (alcohol dehydrogenase 5 (class III), chi polypeptide)
- GADD45A (growth arrest and DNA damage inducible alpha)
- EP300 (EP300 lysine acetyltransferase)
- HTT (huntingtin)
- SLC29A1 (solute carrier family 29 member 1 (Augustine blood group))
- HSPH1 (heat shock protein family H (Hsp110) member 1)
- DYRK1B (dual specificity tyrosine phosphorylation regulated kinase 1B)
- EPN2 (epsin 2)
- ASS1 (argininosuccinate synthase 1)
- PHGDH (phosphoglycerate dehydrogenase)
- KCNK10 (potassium two pore domain channel subfamily K member 10)
- RFX1 (regulatory factor X1)
- ACTN2 (actinin alpha 2)
- GID8 (GID complex subunit 8 homolog)
- EIF3M (eukaryotic translation initiation factor 3 subunit M)
- CD81 (CD81 molecule)
- CEP104 (centrosomal protein 104)
- AURKA (aurora kinase A)
- DCTN5 (dynactin subunit 5)
- RITA1 (RBPJ interacting and tubulin associated 1)
- CLN3 (CLN3 lysosomal/endosomal transmembrane protein, battenin)
- MELK (maternal embryonic leucine zipper kinase)
- OSER1 (oxidative stress responsive serine rich 1)
- CCR3 (C-C motif chemokine receptor 3)
- HBB (hemoglobin subunit beta)
- CDHR1 (cadherin related family member 1)
- CSH1 (chorionic somatomammotropin hormone 1)

Down-regulated or lower (35):
- ANAPC5 (anaphase promoting complex subunit 5)
- AP1M2 (adaptor related protein complex 1 subunit mu 2)
- ARHGAP15 (Rho GTPase activating protein 15)
- ATP6V0C (ATPase H+ transporting V0 subunit c)
- BCLAF1 (BCL2 associated transcription factor 1)
- BLNK (B cell linker)
- BLTP1 (bridge-like lipid transfer protein family member 1)
- BZW1 (basic leucine zipper and W2 domains 1)
- CARMIL1 (capping protein regulator and myosin 1 linker 1)
- CASP10 (caspase 10)
- CD3E (CD3 epsilon subunit of T-cell receptor complex)
- CDC45 (cell division cycle 45)
- CDH2 (cadherin 2)
- CDK10 (cyclin dependent kinase 10)
- CMAS (cytidine monophosphate N-acetylneuraminic acid synthetase)
- DMPK (DM1 protein kinase)
- DPT (dermatopontin)
- ECEL1 (endothelin converting enzyme like 1)
- EFCAB11 (EF-hand calcium binding domain 11)
- EPAS1 (endothelial PAS domain protein 1)
- FGA (fibrinogen alpha chain)
- FH (fumarate hydratase)
- FMO2 (flavin containing dimethylaniline monoxygenase 2)
- FOXG1 (forkhead box G1)
- GAR1 (GAR1 ribonucleoprotein)
- HESX1 (HESX homeobox 1)
- IFT74 (intraflagellar transport 74)
- KCNJ12 (potassium inwardly rectifying channel subfamily J member 12)
- LDAH (lipid droplet associated hydrolase)
- LHX2 (LIM homeobox 2)
- NR3C1 (nuclear receptor subfamily 3 group C member 1)
- NR3C2 (nuclear receptor subfamily 3 group C member 2)
- NRF1 (nuclear respiratory factor 1)
- NUP188 (nucleoporin 188)
- RAB4A (RAB4A, member RAS oncogene family)
